Gene set: HG-9-91-01
Species: Homo sapiens
Database: Enrichr library LINCS L1000 Chem Pert Consensus Sigs
Set type: genes differentially expressed after treatment with a drug or compound
Resource: https://maayanlab.cloud/sigcom-lincs/#/Download

Up-regulated or higher (243):
B4GAT1, PFN2, CD248, QDPR, SFRP1, ENPP4, IL1B, TMEM135, DVL3, PHKA1, SELENBP1, IL1RN, SPTSSA, IFI6, COX7A2L, KRT13, TNFAIP6, SELL, IFI44L, GLRX, SH3BP5, MAP2K6, CASP7, RNASE6, PHGDH,
VLDLR, RGS2, ETFB, MINDY1, OLFML3, E2F2, HIGD1A, BDH2, PTP4A1, TREM1, CETN2, ARL1, STAT4, GOLGA8A, EPHX1, ALOX5AP, YPEL5, DEFB1, PLOD2, ATP5F1A, LTBP3, AFF1, CCL8, PIK3R3, DLG5,
MRS2, NDN, PDGFRA, TSC22D3, SLC4A4, DLL3, GPC4, CD163, MAOA, CLEC11A, PDE1A, AKAP7, RAB25, USP18, UQCRH, GALNS, ALDOC, TCIM, GAS1, PDE4B, TARBP1, MS4A3, COX7B, DMXL2, MPO,
FGFR4, ENO2, NFIL3, MAN1C1, LUM, PRKCQ, PARM1, TNFSF10, SMARCD3, UGP2, GALNT3, ZBTB16, AK4, CTSG, ABAT, PEBP1, RNF7, BCL11B, TESC, MSMO1, CD14, MRPL48, FBLN5, CKB, TNFAIP3,
SCD, PBX1, SHTN1, TENT5A, PRDX2, TG, METRN, S100A8, TCN1, SCP2, PDCD4, DIO1, ARHGEF6, MATN2, CIB1, CCNB1, MNDA, PDE8B, ITM2A, DDIT4, FCN1, ZMYM2, ACTA2, PCSK1N, HNMT,
IGFBP2, GPI, RNASE3, AGT, ST3GAL5, RFX5, STEAP1, CHEK2, COG7, EYA2, PER2, ASCL1, S100A9, ISG15, PGAM1, ATP5F1C, PITX1, COL14A1, S100A7, OAS1, BMPR1A, ELF1, DIPK1A, ESRP1, CSTA,
BEX3, PFDN5, TKTL1, CFDP1, DHCR7, SERPINF1, FCGBP, TOB1, PGK1, LCP1, GNA15, P2RY2, PRKCH, PLPP3, SELENOP, ERAP2, CCND2, JADE2, RNASE2, CLC, DHRS1, KCNJ15, SREBF1, ZNF331, ALDH5A1,
CRELD2, PIK3R1, TOX3, MAFB, PEG3, KAZN, SLC1A1, BPHL, OASL, KDM3A, XCL1, FAM162A, PTPRD, LITAF, GCH1, ZC3HAV1, CFB, ARMCX2, TMX4, AQP3, CCR1, VAT1, NISCH, CRYL1, MSRB2,
IFIT1, ATP5MC3, MPZL2, ESD, CXCL8, SLC2A3, GLUL, VAMP8, PLEKHB1, CXCL12, TSHR, ABCG2, ARMCX3, AZU1, NME5, SRSF5, PCNA, NDUFB5, SEPHS1, PCOLCE2, TNFAIP8, SCO2, STXBP2, DNTT, EIF3I,
STAR, UQCRC2, S100A12, FXYD3, EIF2S3, PLSCR1, CPE, PCYOX1, MAMLD1, KCNJ16, VCAN, CFD, SULT1A1, IFI44, CAMK2N1, ECHDC2, ATP2B4, MXRA5

Down-regulated or lower (249):
ABLIM3, ACSL5, ACTN4, ADARB1, ADGRE5, ADGRF5, ADGRG2, ADIRF, ADRM1, AHNAK, AHR, AKR1B1, ALDH3A1, AMIGO2, AMOTL2, ANGPT1, ANXA4, ARHGAP29, ARL4A, ASAP2, ASS1, ATP1A2, ATP9A, AXL, AZGP1,
BACH1, BCAM, BCAR3, BCAT1, BCL2L1, BMP2K, CALML5, CARD10, CAV1, CCN1, CCN2, CD55, CD9, CDC20, CDC42EP1, CDC42EP3, CDK6, CDKN2A, CELSR1, CEP170, CHAC1, CHIC2, CHST15, CLEC2B, CLIC5,
CMTM6, CNN3, COL2A1, COL4A1, COL4A2, COL6A1, COL6A2, COL6A3, COLEC12, COTL1, CTNNAL1, CXCL14, DCLK1, DDAH1, DHRS2, DKK1, DKK3, DLC1, DNAJA3, DUSP5, DYNC1LI1, EDIL3, EDN1, EFNB2, EGR1,
ELK3, ELOVL1, EMP1, EPHA2, EPS8, ESM1, EXPH5, FABP4, FAR2, FHL2, FOSL1, FOXD1, FSTL1, FXYD5, FZD2, GADD45B, GCLM, GNG11, GNG12, GRWD1, HDAC9, HES1, HEY1, HMGA1, HMGA2,
HMOX1, ID1, IER3, IFITM3, IFNGR2, IGF1R, IGFBP3, IL6ST, INHBA, INPP4B, IRAK1, ITGA3, ITGA6, ITGB5, ITGBL1, ITPR3, KANK1, KCNJ2, KCNN4, KLF5, KPNB1, KRT14, KRT18, LAMA4, LAMB3,
LAMP5, LGALS1, LGALS4, LIMS1, LOX, LOXL2, LRP10, MACF1, MAP7D1, MCOLN1, MECOM, MET, MFAP2, MGLL, MICAL2, MMP1, MMP14, MMP2, MMP7, MT1E, MT1M, MYBL1, MYC, MYLK, MYOF,
NAV3, NECTIN2, NEDD4, NMU, NOTCH1, NPTX2, NT5E, NVL, OLFML2A, OSBPL3, P3H2, PDGFA, PDGFC, PEA15, PFKL, PIEZO2, PLAAT3, PLAC8, PLAT, PLAU, PLIN2, PLK2, PLPP2, PLS3, PLXNA2,
PLXNB2, PMEPA1, PMP22, PPARG, PPP1R15A, PRSS23, PRSS3, PSIP1, PTGER2, PTP4A3, PTTG1IP, PXDC1, RELB, RFTN1, RGS3, RND3, RPS4Y1, RRAS2, RTN1, RTN2, SCG5, SCGB1A1, SDC4, SEC14L1, SEMA3C,
SERPINE1, SFTPC, SFTPD, SH3BGRL3, SLC16A1, SLC20A1, SLC25A24, SLC35F2, SLC38A1, SLC38A2, SLC39A8, SLC7A11, SLCO4A1, SMAD3, SMURF2, SNAI2, SORBS3, SPP1, SPRY1, SPRY2, ST6GAL1, ST6GALNAC5, SWAP70, TENM3, TEX10,
TFPI, TFPI2, TGFB1, TGFB1I1, TGFB2, TGFBI, TGM2, TIMP1, TLR4, TM4SF1, TMEM158, TNFRSF21, TNS3, TOMM34, TPM1, TPPP3, TUBB6, TUT7, TXN, TXNRD1, VCL, WDR45, ZEB1, ZFP36L1
